PGBD1
Homo sapiens, CM4AI KOLF21J CRISPRi Gene Perturbation Atlas, Harmonizome

Up-regulated genes (300):
OR10G3 EP400 TCERG1L SYT5 FRMD6 STEAP1B ALOX15 LONRF3 SPMAP1 DCAF15 CFAP107 SESTD1 FAM3D FRK M6PR NUPR1 ZNF19 LRRC17 HRH4 EBF4 PPP1R3G SPRR2A SLC6A4 ZNF396 PRB4
RPL3L KLHL41 C11orf87 FRMPD1 SCPPPQ1 OR51I2 ZDHHC22 PLAAT2 TMPRSS3 AHSG ERICH6B CD27 TMEM79 SNX8 PALMD WT1 OIT3 TMEM121 NPAP1 ZNF436 PABPC1L2A GLOD5 SLC17A6 LGALS7B MAF1
OXR1 IER2 APOL1 PRG4 LHCGR TMT1B MESP1 UAP1L1 POMP ALDH3B1 DUXB TMED5 KLHL31 SBSPON SNF8 LOX PTTG1 SLC22A24 VWA7 LCNL1 WNT16 ASZ1 SH2D1B MMEL1 HDAC4
CERS3 CYP21A2 TLK1 GPR75 INAFM1 DRGX FAM90A12 NDRG1 DEFB106B IMPG1 ORC4 PCDHB11 PGAM2 ZPLD1 APOL4 C2orf80 KCNK10 TBC1D5 VSIG10L2 PLGLB2 TAP2 RASA4B ZNF454 TLR7 TGM5
CYP2A6 XKR3 TEKT5 SCART1 ZGLP1 SPDYE8 SMIM23 ATP5MGL ZNF263 PIGZ CPEB2 SAA1 CHRNA1 TIGD2 ACP4 ADARB2 ITGA11 OR9H1 FSCN2 ZNF256 DRD1 FPGT DEPP1 CYP2B6 LRRC69
ITIH2 PRSS22 AMH VAC14 BTG4 PAX7 CD8B NLRP10 SCX KRTAP13-4 ODAD1 GPX4 CRYBB2 CAMK2A NKD2 SLC25A34 CCDC17 GSG1L2 RGPD3 MYF5 C11orf16 VSIG1 CFAP47 PCDHA7 NPR3
GUCY2F MYBPC1 PRAP1 LMO2 GPAT4 GPR151 HIGD2A SLC26A1 DACT2 HSPA1L TERF1 RXFP4 SPEF2 ARF1 HPS5 PGBDF CPHXL2 TDRD6 C1QL2 ZMYND10 TBX20 FHL5 OAT TUBB3 SUN3
ZNF99 TM4SF1 SLC3A1 NUDT3 AMIGO1 CNTN6 CHIT1 LAMB4 RNASEH2C CD300LF PCARE ZNF846 TRABD2B CCDC170 CFAP70 C5orf58 RPS13 GAGE10 TMIGD2 IGSF9B ZSCAN4 FER1L5 CPLX4 OXER1 SLC28A3
HBM DQX1 SPEF1 FRG2C MYRFL HNF1A SLC10A6 PAGE2B NPIPB7 HHIPL2 ITGA8 MTPAP IFIT1B PCDH8 ETV7 UNC5CL AOC1 FNDC1 SIX3 EPHB3 DIRAS2 PEAR1 ESPNL LIPJ SLCO2A1
ASB6 UTS2B SLC51B NKX6-1 C5AR2 SLC9A7 FBXL5 EDAR HBZ ITPK1 ROPN1 EFCC1 EPN1 ITIH5 ADAM20 NR5A1 NLRP3 TINAG C11orf86 AUP1 GNL3 CLCA2 LOC124906892 B3GNT9 EMP1
HES2 QKI CALHM2 CDH10 CKM TSKS CLXN NR1I3 THG1L GUCY2D GDPD2 SH2D6 TUT4 ACE2 AGXT2 ASPHD2 CYP2C18 RPL18 ZNF215 MRPL38 PDZD2 CRTAC1 TMIE FCN3 TEX13B
DCLRE1B TTC9B MGAM TUBB6 UPK1A LDAH CHI3L2 UBE2E2 MVB12A GABRA4 MIOX NRROS MAEL CSAG2 ADAT3 KCNJ9 CCN3 SPATA31C1 PAQR6 C4orf50 IHO1 P2RY13 CBLIF ACTA2 LCT
